CEP290
Homo sapiens, Harmonizome dataset CM4AI KOLF21J CRISPRi Gene Perturbation Atlas

centrosomal protein 290kDa. This gene encodes a protein with 13 putative coiled-coil domains, a region with homology to SMC chromosome segregation ATPases, six KID motifs, three tropomyosin homology domains and an ATP/GTP binding site motif A. The protein is localized to the centrosome and cilia and has sites for N-glycosylation, tyrosine sulfation, phosphorylation, N-myristoylation, and amidation. Mutations in this gene have been associated with Joubert syndrome and nephronophthisis and the presence of antibodies against this protein is associated with several forms of cancer. [provided by RefSeq, Jul 2008] (NCBI Entrez Gene Database, 80184)

Set type: gene perturbation
Association: gene-gene perturbation associations by differential expression of gene A following perturbation of gene B
Measurement: gene expression by RNA-seq

Increased expression (270):
NAA11, CES4A, GPR20, DMP1, KLK5, CCDC83, TEX12, PCDHB9, PARP10, LRRC56, PRRT4, SCN10A, TSPAN8, NPNT, PCDHB6, NXPH4, EPO, B3GNT8, PNMA8C, PADI4, SHISAL2A, CRYGA, GALR3, RNF17, IL21R,
MYLK2, C1QTNF1, TNFSF9, LRRIQ4, C16orf78, PNMA5, HBA1, GJB3, CLEC19A, NCF1, TM4SF1, TNNI1, ADRB2, NDST4, ADGRE3, GPR55, ZNF492, SLC5A1, PAX8, ADH1A, SLC28A2, KCNE1, CRH, DLX4, C8orf74,
CCDC33, PNOC, MUC20, IL2RA, PTK6, SLC28A3, ZNF454, RGPD1, ASPA, DIRAS2, FBXO4, ALPK2, SPRR1B, C9orf152, OR1L8, MS4A15, UBA7, GLRA3, MMP20, UCN, OR1R1, GPX2, HBG2, ALX3, ADGRG7,
STX11, TBC1D3L, ABCC11, DOK7, IMPG1, GATA2, KL, MCHR1, NECTIN4, CCDC9B, CIMIP2C, NOTCH2NLB, LOC124904411, AKAIN1, CCDC197, CHCT1, GARIN1A, GASK1B, DEPP1, LOC112694756, CIAO3, RNF183, LRRN4CL, VSX2, CRLF2,
TEX101, PCDHB10, TMEM9B, OAS3, RAB44, CD300LG, RS1, SYCP2, RHOXF2B, IL5, TLR8, MYH13, LRRC70, PLEK2, ARMC12, IL1R1, PLB1, CNTFR, CCR3, ARMS2, RASAL3, OAF, TBX3, INHBB, RGCC,
ABCA13, CARD9, LIMS3, TMEM139, HEMGN, RUFY2, CCDC27, RUFY4, ALDH3B2, ZP1, MUC13, SYTL4, COL17A1, PTCRA, NAT16, BCO1, FGF10, FGF18, LYL1, SLITRK1, HUS1B, SERINC4, PCDHGB4, KRT3, INHA,
NPPA, GAL3ST2, KCNK9, MR1, OR56A1, EBLN1, FBXO39, WFDC8, FATE1, FOSB, BOLL, FCN3, DES, GLT1D1, OLFML1, PHOSPHO1, HGFAC, EHF, GPR179, TM4SF19, ALDH8A1, ARHGAP40, SERPINB8, SGCG, DMRTB1,
ERAP2, EBI3, DSPP, RTP3, FAM151A, TMEM255A, PRDM16, CAPS, FKBP1C, MYO1G, ALOX12B, LRRN4, OR2B11, MYL4, WFDC13, KRTAP13-4, ZGLP1, CEACAM20, HLA-DQA2, MMP13, HK3, NELL1, CCNO, IGF2, PCDHA10,
FOXP3, C5orf46, CACNG3, IRX3, PRG2, DCST1, GPR149, PASD1, GSTA1, SCNN1B, PRB3, CRIPT, GOLGA4, KBTBD11, KIAA2012, RBSN, LRRC39, ESYT2, NUP37, IFT20, PLD3, UBE4A, FABP5, ABCA3, NPHP4,
TEC, DVL3, ODF2, OTUD3, BRF2, SPC25, CFAP52, PIGC, BIRC6, GSK3A, IRF8, RAB39A, TMEFF1, JPH4, PDE7A, CHKA, CNDP1, IK, CRTC2, MX1, R3HDM1, CFAP251, SMAGP, PBX3, BUD31,
MAVS, EIF4G3, NCALD, CHD1L, SCN8A, SLC2A1, SCD5, MYO1B, LONP2, COX7A2L, SEPTIN6, ANKRD33B, EOGT, HECTD2, ADGRB1, MRTFA, SRGAP2B, ZNF335, CCR5AS, POFUT2

Decreased expression (130):
- AZIN2 (antizyme inhibitor 2)
- NAP1L5 (nucleosome assembly protein 1 like 5)
- TIE1 (tyrosine kinase with immunoglobulin like and EGF like domains 1)
- PAQR6 (progestin and adipoQ receptor family member 6)
- ADAM8 (ADAM metallopeptidase domain 8)
- SPNS2 (SPNS lysolipid transporter 2, sphingosine-1-phosphate)
- GNAT2 (G protein subunit alpha transducin 2)
- ZNF236 (zinc finger protein 236)
- MTUS2 (microtubule associated scaffold protein 2)
- RELN (reelin)
- FAM229A (family with sequence similarity 229 member A)
- TMEM200C (transmembrane protein 200C)
- DNAJA4 (DnaJ heat shock protein family (Hsp40) member A4)
- CPLX1 (complexin 1)
- CHRNA10 (cholinergic receptor nicotinic alpha 10 subunit)
- NKD2 (NKD inhibitor of Wnt signaling pathway 2)
- BANF1 (barrier to autointegration nuclear assembly factor 1)
- PRSS51 (serine protease 51)
- SUN3 (Sad1 and UNC84 domain containing 3)
- TRAPPC9 (trafficking protein particle complex subunit 9)
- NFAM1 (NFAT activating protein with ITAM motif 1)
- ZNF624 (zinc finger protein 624)
- VWA5B1 (von Willebrand factor A domain containing 5B1)
- TSSK6 (testis specific serine kinase 6)
- PPM1M (protein phosphatase, Mg2+/Mn2+ dependent 1M)
- MPPED1 (metallophosphoesterase domain containing 1)
- HAL (histidine ammonia-lyase)
- SPATC1 (spermatogenesis and centriole associated 1)
- SHANK3 (SH3 and multiple ankyrin repeat domains 3)
- RSPH6A (radial spoke head 6 homolog A)
- STARD6 (StAR related lipid transfer domain containing 6)
- EPHA10 (EPH receptor A10)
- LIX1L (limb and CNS expressed 1 like)
- NME5 (NME/NM23 family member 5)
- SPHKAP (SPHK1 interactor, AKAP domain containing)
- SH2D6 (SH2 domain containing 6)
- MED26 (mediator complex subunit 26)
- SLC14A2 (solute carrier family 14 member 2)
- TMEM221 (transmembrane protein 221)
- AP4E1 (adaptor related protein complex 4 subunit epsilon 1)
- TARS3 (threonyl-tRNA synthetase 3)
- OLFM1 (olfactomedin 1)
- EED (embryonic ectoderm development)
- SSR3 (signal sequence receptor subunit 3)
- HERC1 (HECT and RLD domain containing E3 ubiquitin protein ligase family member 1)
- PELO (pelota mRNA surveillance and ribosome rescue factor)
- KLF8 (KLF transcription factor 8)
- TMEM278 (transmembrane protein 278)
- TMEM121B (transmembrane protein 121B)
- CRYGB (crystallin gamma B)
- TMEM61 (transmembrane protein 61)
- RAB27B (RAB27B, member RAS oncogene family)
- ATP6V0C (ATPase H+ transporting V0 subunit c)
- H2AC13 (H2A clustered histone 13)
- MAT1A (methionine adenosyltransferase 1A)
- ZNF785 (zinc finger protein 785)
- AP3B1 (adaptor related protein complex 3 subunit beta 1)
- MED1 (mediator complex subunit 1)
- SMAP1 (small ArfGAP 1)
- ATRX (ATRX chromatin remodeler)
- HNRNPA3 (heterogeneous nuclear ribonucleoprotein A3)
- PRPF40A (pre-mRNA processing factor 40A)
- CDKN2AIP (CDKN2A interacting protein)
- KCTD10 (potassium channel tetramerization domain containing 10)
- VASH2 (vasohibin 2)
- GABARAPL1 (GABA type A receptor associated protein like 1)
- AP5Z1 (adaptor related protein complex 5 subunit zeta 1)
- AKIRIN2 (akirin 2)
- ZNF646 (zinc finger protein 646)
- HAUS7 (HAUS augmin like complex subunit 7)
- HERC3 (HECT and RLD domain containing E3 ubiquitin protein ligase 3)
- CCT2 (chaperonin containing TCP1 subunit 2)
- PLS3 (plastin 3)
- VPS13B (vacuolar protein sorting 13 homolog B)
- RPA2 (replication protein A2)
- C16orf46 (chromosome 16 open reading frame 46)
- MAF (MAF bZIP transcription factor)
- PNMT (phenylethanolamine N-methyltransferase)
- SRBD1 (S1 RNA binding domain 1)
- NME2 (NME/NM23 nucleoside diphosphate kinase 2)
- TLCD2 (TLC domain containing 2)
- GLIPR1 (GLI pathogenesis related 1)
- GGCT (gamma-glutamylcyclotransferase)
- FAM117B (family with sequence similarity 117 member B)
- SURF4 (surfeit 4)
- CEP57L1 (centrosomal protein 57 like 1)
- PCSK7 (proprotein convertase subtilisin/kexin type 7)
- TPI1 (triosephosphate isomerase 1)
- RNFT1 (ring finger protein, transmembrane 1)
- KCP (kielin cysteine rich BMP regulator)
- KEAP1 (kelch like ECH associated protein 1)
- SNX22 (sorting nexin 22)
- FLRT1 (fibronectin leucine rich transmembrane protein 1)
- SHROOM1 (shroom family member 1)
- LETM2 (leucine zipper and EF-hand containing transmembrane protein 2)
- ZGPAT (zinc finger CCCH-type and G-patch domain containing)
- KIAA1614 (KIAA1614)
- LARS1 (leucyl-tRNA synthetase 1)
- METTL8 (methyltransferase 8, tRNA N3-cytidine)
- RUNX1T1 (RUNX1 partner transcriptional co-repressor 1)
- HSDL2 (hydroxysteroid dehydrogenase like 2)
- STMN1 (stathmin 1)
- UROD (uroporphyrinogen decarboxylase)
- PRR11 (proline rich 11)
- SLC3A1 (solute carrier family 3 member 1)
- C12orf42 (chromosome 12 open reading frame 42)
- DNAH6 (dynein axonemal heavy chain 6)
- ABHD14A (abhydrolase domain containing 14A)
- PIK3C3 (phosphatidylinositol 3-kinase catalytic subunit type 3)
- SAP30BP (SAP30 binding protein)
- NAGK (N-acetylglucosamine kinase)
- GASK1A (golgi associated kinase 1A)
- PHYKPL (5-phosphohydroxy-L-lysine phospho-lyase)
- MOV10 (Mov10 RNA helicase)
- ENTPD4 (ectonucleoside triphosphate diphosphohydrolase 4)
- CPSF1 (cleavage and polyadenylation specific factor 1)
- CDC42BPG (CDC42 binding protein kinase gamma)
- CTTNBP2 (cortactin binding protein 2)
- HACD3 (3-hydroxyacyl-CoA dehydratase 3)
- DNAJC15 (DnaJ heat shock protein family (Hsp40) member C15)
- ATP5MG (ATP synthase membrane subunit g)
- LAMC2 (laminin subunit gamma 2)
- AXIN2 (axin 2)
- TRAPPC6B (trafficking protein particle complex subunit 6B)
- ACTR3B (actin related protein 3B)
- MBIP (MAP3K12 binding inhibitory protein 1)
- NBPF1 (NBPF member 1)
- ZNF691 (zinc finger protein 691)
- FBXL18 (F-box and leucine rich repeat protein 18)
- ATM (ATM serine/threonine kinase)
